Gene set: 28d IMI
Species: Rattus norvegicus
Database: Enrichr library TG GATES 2020
Set type: genes differentially expressed in rat or human cells and tissues after a compound
Resource: https://toxico.nibiohn.go.jp/english/

Genes (117):
Acacb Adcy6 Aldh1a7 Amigo1 App Arhgap11a Arpp19 Aurka Aurkb Bdh2 Bub1 C2h4orf46 Ca2 Ca3 Ccna2 Ccnb1 Ccnb2 Ccser2 Cdc50b Cdca3 Cdkn2c Cds2 Cenpf Cers6 Cib2
Cisd2 Clcn6 Crem Csrp1 Cyp4f17 Dctpp1 Dlgap5 Dsc2 Lbp Elovl5 Esm1 Espl1 Ext1 Fam13a Fam149a Fgf1 Fnip1 Foxo3 Fzd4 GM4961 Hmmr Igll2 Il6st Iqgap3 Kif20a
Kif22 Kifc1 Knstrn Lcn2 Lgals3 LOC100912602 LOC246267 Lox Manba Mpzl2 Mt2 Mybl1 Nuf2 Nusap1 Olr59 Pbk Pclaf Pf4 Phf19 Phlda3 Plk1 Pmf1 Prc1 Prxl2b Reep6
Rfc4 Rsad2 Rsbn1 Rsf1 RT1-CE5 Sapcd2 Sds Sgk1 Shcbp1 Sik2 Slc25a25 Slc25a35 Ca1 Slc4a4 Slc6a6 Slc6a8 Slco1a4 Snx8 Spc24 Spc25 St8sia1 Stat3 Steap3 Tafa2 Tagln
Tcf19 TMEM170 Tmprss2 Tnfrsf11a Top2a Tsc22d1 Tubb1 Tubb5 Ube2c Ube2o Ugt2b1 Ugt2b34 Ugt2b34l1 Utp18 Vps33a Wfdc21 Xiap
